# BF-22-EP86_0.1uM

Organism: Homo sapiens
Source: Harmonizome dataset NIBR DRUG-seq U2OS MoA Box Gene Expression Profiles
Set type: drug perturbation
Association: gene-drug perturbation associations by differential expression of gene following drug perturbation
Measurement: gene expression by RNA-seq

Dose=0.1uM, Gsk-1059615, Phosphatidylinositol 3-Kinase alpha (PI3Kalpha) Inhibitors targeting PIK3CA (Novartis, 23582824)

Increased expression (15):
LSM7 RPL28 PPDPF RPS18 MRPL13 HSPB1 COX8A DPM3 NDUFB7 RPL37 TUBB RPL18A MAGED1 RNF181 RPL41

Link: https://pubchem.ncbi.nlm.nih.gov/compound/23582824
